Set: BRD-K06180729_DM163 BRD-K06180729_A375_6.0_h_10.0_um
Species: Homo sapiens
Database: Harmonizome dataset LINCS L1000 CMAP Signatures of Differentially Expressed Genes for Small Molecules
Set type: small molecule perturbation
Association: gene-small molecule associations by differential expression of gene following small molecule perturbation
Measurement: gene expression by L1000 assay

Increased expression (19):
- PTN (pleiotrophin)
- GJA1 (gap junction protein alpha 1)
- FBLN1 (fibulin 1)
- DDX3Y (DEAD-box helicase 3 Y-linked)
- EYA2 (EYA transcriptional coactivator and phosphatase 2)
- EIF1AY (eukaryotic translation initiation factor 1A Y-linked)
- MYO10 (myosin X)
- GPM6A (glycoprotein M6A)
- NXN (nucleoredoxin)
- NT5DC2 (5'-nucleotidase domain containing 2)
- EIF2S3 (eukaryotic translation initiation factor 2 subunit gamma)
- ALDH1A1 (aldehyde dehydrogenase 1 family member A1)
- RPS4Y1 (ribosomal protein S4 Y-linked 1)
- PKM (pyruvate kinase M1/2)
- ALDH1A2 (aldehyde dehydrogenase 1 family member A2)
- VDAC3 (voltage dependent anion channel 3)
- GRIA2 (glutamate ionotropic receptor AMPA type subunit 2)
- LRRN3 (leucine rich repeat neuronal 3)
- LGR5 (leucine rich repeat containing G protein-coupled receptor 5)

Decreased expression (34):
1060P11.3, ADIRF, ATF5, BEX4, CA2, CCL19, CDK4, CEACAM5, CFB, CPE, CYP1B1, CYP27B1, EEF1AKMT3, ENC1, FABP4, FGF13, FRZB, GLIPR1, GMFG, H4C3, LGALS2, MAP4K4, MEF2C, METTL1, MGAM,
NTRK2, PI3, PIP4K2C, PRKCI, RAP2A, SFRP1, TSPAN31, VNN1, XIST
